Organism: Homo sapiens
Source: Harmonizome dataset Tahoe Therapeutics Tahoe 100M Perturbation Atlas
Set type: drug perturbation
Association: gene-drug perturbation associations by differential expression of gene following drug perturbation
Measurement: gene expression by RNA-seq

Increased expression (100):
MACC1, RPS6, GOLGA4, RPS12, RPS2, DSPP, HSP90AB1, P4HA1, GAPDH, FTL, OSBPL10, HSP90AA1, NFAT5, VMP1, ESYT2, TXNIP, TMF1, ZBTB20, NEBL, CEMIP, KTN1, STAT1, RPS3, ERO1A, PCLO,
KDM2A, SYNE2, RPL37A, B2M, BBX, SLC12A2, KMT2C, GBE1, EPB41L1, HNRNPU, SET, LRRFIP1, RAD51B, EIF2AK2, BCL2L1, TPT1, AKAP9, TBC1D5, MAN1A1, PSMA7, MYO1E, PTBP3, ANKRD12, ANP32B, PNN,
RPLP2, EIF5B, ZMYND8, NKTR, RPS8, TMEM41B, CTNNA1, ADAM19, RPL21, YAP1, ZNF638, UACA, CTNND1, SETD5, DOCK5, TCF7L2, BMPR2, NDRG1, RPL36, CBFA2T2, PPIG, LMO7, ARIH1, ITCH, RALGAPA2,
PRRC2C, RPL26, FBXL20, NPEPPS, NCOA2, DPY19L1, MBNL1, SMARCC1, PDIA3, RPL11, GTF2IRD1, RRBP1, VEGFA, ETV6, SIPA1L3, BTG1, KIF5B, CSNK1A1, LIMA1, LPP, TMA7, ATP9A, PARD3B, RPL7A, RPS7

Decreased expression (100):
PTMA KRT8 TMSB10 ACTN4 FTH1 KRT18 HSPA5 CCND1 TMEM123 H1-0 ANXA2 YWHAZ RAD21 HNRNPA2B1 LOC112694756 SCD PTPRN2 GARS1 FLNA PABPC1 GNAS AHNAK DCBLD2 EIF4A2 UBC
ARL6IP1 STT3B HDLBP OSBPL3 RHEB HNRNPH1 SLC20A1 NAMPT TXNRD1 POLR2A EIF4G2 SDC4 PPDPF ACTG1 RYBP IER3 PERP GLS2 PLEC ZNF217 SLC38A2 IARS1 DDX5 AZIN1 SLC3A2
RPL4 OLA1 RBM39 ARF1 SLC25A36 TMSB4X CANX RPL35A EPS8 ECT2 CCNL1 ABTB2 SAR1A ANKHD1 MAPRE1 ANKRD28 RPL32 TUFT1 CTSD COPB2 HMGA1 MKLN1 UBE2V1 PPP2CA EGR1
ITGB1 VCL HBP1 POTEF HNRNPK CTNNB1 PPP6R3 S100A10 TCERG1 SLC2A1 CNOT1 ATP1A4 DLG1 OGT ATF6 THBS1 RLIM SERINC3 RAB22A UBR4 EIF3H PPARG HM13 ZFAND5 UBE2D1

Set: Azithromycin (hydrate)_SW1417
Azithromycin (hydrate) perturbation in SW1417 cell line (Tahoe Therapeutics)
